Gene set: GENES_CORRELATED_WITH_IGF1R_DEPENDENCY
Species: Homo sapiens
Database: MSigDB 2026.2.Hs, computational perturbation signatures
Description: Genes correlated with the sensitivity to CRISPR knockdown of gene IGF1R. The procedure to generate this gene set is as follows: we began by generating a CRISPR sensitivity vector using the negative relative cell viability readouts from the DepMap CRISPR screen (release 25Q3, Broad Institute) for gene IGF1R. We aligned this dependency data with DepMap global mRNA expression data (CCLE mRNA, release 25Q3), retaining only the 1,106 cell lines present in both datasets. The overlapping samples were randomly partitioned into a Training Set (66%) and a Test Set (34%). Using an information-theoretic association metric, we quantified the association between the CRISPR dependency target and the mRNA expression of every gene in the training set. This process ranked genes based on how closely their expression aligned with the specific gene IGF1R CRISPR dependency. Subsequently, we performed a gene set optimization procedure. Using varying numbers of the top-ranked genes we constructed candidate gene signatures. We then computed the association of their ssGSEA-derived enrichment scores against the CRISPR target, and identified the gene set size that maximized the association score in the training data. This procedure defined the final genetic perturbation-based gene set for gene IGF1R. Finally, we validated the gene set against the target in the test set to ensure it exceeded a minimum association threshold (0.20).

Members (20):
- ACVR1B (activin A receptor type 1B)
- ACVR2B (activin A receptor type 2B)
- ADAMTSL2 (ADAMTS like 2)
- AKAP1 (A-kinase anchoring protein 1)
- CALML4 (calmodulin like 4)
- CELF3 (CUGBP Elav-like family member 3)
- FGD4 (FYVE, RhoGEF and PH domain containing 4)
- GLCE (glucuronic acid epimerase)
- GNG4 (G protein subunit gamma 4)
- IGF1R (insulin like growth factor 1 receptor)
- IRS2 (insulin receptor substrate 2)
- KLF3 (KLF transcription factor 3)
- NTSR1 (neurotensin receptor 1)
- PCSK6 (proprotein convertase subtilisin/kexin type 6)
- PPARGC1A (PPARG coactivator 1 alpha)
- RPP25 (ribonuclease P/MRP subunit p25)
- SEMA4G (semaphorin 4G)
- SLC35D3 (solute carrier family 35 member D3)
- SPATA25 (spermatogenesis associated 25)
- ZNF704 (zinc finger protein 704)
